Organism: Homo sapiens
Source: Harmonizome dataset CM4AI KOLF21J CRISPRi Gene Perturbation Atlas
Set type: gene perturbation
Association: gene-gene perturbation associations by differential expression of gene A following perturbation of gene B
Measurement: gene expression by RNA-seq

Increased expression (302):
BTC, MYCBPAP, SLC28A2, MYH3, LAT, LRRC3, CRIP1, AGBL4, VWF, ZBED6, PARP10, SMIM1, DRICH1, SULT2B1, SCGN, ADAD2, ZNF7, PABPC5, C2CD4C, ITPKA, SDR42E2, ADGRD1, ZNF837, HIGD1B, VWC2L,
PMP2, ZNF415, HMX2, SYT15B, LILRB3, FNDC7, SCNN1G, NRSN1, NOXRED1, TRPV6, SLC16A6, PDE7B, LRRC56, TNFSF10, SLC26A4, PI16, TRIM15, MUC1, SSTR1, CCNB3, TMEM184A, SLC25A45, VSTM2B, ADAMTSL2, TPSD1,
OR6A2, CRIP2, OVCH2, CEP126, PRDM16, OC90, NT5E, HEPHL1, CRYGB, HYPK, RLN3, MYL5, NLRP10, FSCN3, GMFG, BTBD19, LRRC10B, SPNS2, MIXL1, FAM9B, RTP3, GNAZ, AKAP14, CATSPERH, ANGPTL8,
ELAPOR1, GNGT2, RAG1, NCKIPSD, GPX2, HBG2, CAPN9, FMO3, CEACAM4, TMPRSS7, LY6K, NIBAN3, CRYZL2P-SEC16B, DNAI7, CSNK2A2IP, SPATA31H1, FAM240C, CSP2, SPMIP3, TMT1B, SRARP, SMIM35, ARMH2, MEIOSIN, VXN,
RTL5, C4orf50, PRG4, ABCB11, IZUMO4, ATP13A5, DDX43, SPDYE6, FPR2, ZNF99, HBA2, INAFM1, SYCP1, PLVAP, PDE6G, FGF20, GABRB2, SCRG1, ARL5C, SHC4, HID1, CLDN22, CCR4, FAM186A, SEMA3G,
SCIMP, TMEM236, CBLN3, TNFRSF19, CCDC17, TFPI, TP73, STBD1, TSPAN32, KANK4, CYP2C18, MAEL, DPRX, PKHD1L1, EPO, SLC7A9, PSORS1C1, PAQR6, OAZ3, SFN, APOC4, HUS1B, SLC5A5, OR56B1, ETNPPL,
MAGEB17, PCDHGB7, OR9Q1, GFI1B, ERICH6, DOC2B, KRT15, NLRC3, GRIN1, LCT, CLDN34, UBQLNL, ALDH1L1, GNG8, LYG1, CNBD2, THTPA, OR14A16, APOL4, TNS2, DND1, DNAH6, IDI2, MYOZ1, ORM2,
NYX, TMEM88, AOC1, OR14A2, SLA, GAGE1, EVI2A, IRX5, TMEM52B, EYA4, CA5A, LSMEM1, TF, SHISA8, BNC1, KLK7, LCP2, CD84, GRAP2, SYTL4, IL10RA, C17orf100, VPS37A, PADI3, CEL,
SPNS3, ITGA10, CCDC166, POTEJ, HACL2, JAK3, KANK3, FOXN2, BRIX1, SGO1, ROBO2, GABRD, FH, CNOT8, SERPING1, UQCRHL, RASA1, PPP2R3B, H1-10, OSTM1, MATN3, NOAZFP, CLTA, LECT2, MEX3D,
CLUL1, ETFB, YIPF3, CCDC127, SLC38A5, NSD2, PSMC6, YWHAG, GDPD4, ADAM11, MBD4, NFKBIZ, GAS2L1, TBC1D10A, LIG4, ARID5A, AKAP5, KIRREL2, WASHC1, RARB, TGFA, RUNDC3B, AVIL, TRAF4, USP53,
CSF1, SEC14L6, PNPLA5, EEF1AKMT4, PHACTR1, IFITM10, CXCL17, CPE, MEPCE, MEX3A, TPMT, SCGB2B2, ZNF461, MFGE8, CHDH, DAG1, NSL1, NECAP1, ZNRD2, NDUFS7, UBA6, ANKLE2, RPL18, OCLN, HELZ2,
DUOX1, EPN1, GALNS, VDR, HRAS, STK35, C17orf67, KITLG, ANKRD52, RALY, UBA1, TMED4, ZSCAN21, C9orf85, TECPR1, ZNF23, FOXP4, ACP5, STAG3, CPT2, REPIN1, ATP5ME, ACIN1, CSNK1G2, TDG,
MAP2K6, NBPF19

Decreased expression (136):
F8, CCT6B, WDR13, UBE2D4, TMEM74B, SCML1, F12, USP19, TMEM81, AGBL1, GHR, ACKR3, POM121L2, BATF2, CHST2, WDR72, CMTM1, YPEL2, ALDH1A1, ZNF688, COL7A1, TMPRSS11E, SBK2, LBHD1, TCL1B,
IFIT1, SERTAD1, PRRT1, ARRDC4, BARX1, NPIPA7, GPR82, TMOD1, PWWP3B, IGSF10, CALY, VSTM4, ETFBKMT, ZFP92, MATCAP2, SMIM10, RASL11A, SPMAP2L, H4C13, RSPH9, ADGRD2, CIMAP2, C6orf163, ZNF628, H2AC13,
SEMA3D, NR4A1, ADCK2, TEP1, SLC2A11, STAM2, BORCS8, WDHD1, NFKBIB, ACAP1, KRABD3, DSP, DOC2A, LMBRD2, MSH5, KCNE3, CHST13, OR52A1, CCM2L, CHKA, GET3, PTPRN2, HSPA4, FGD3, ZCCHC24,
UBXN11, TMPO, MADD, SMIM14, AGA, RGN, IGSF11, CTCFL, FMNL2, CCDC137, BMP2K, EXOC1, MIER3, LSM11, DUSP1, UNC93B1, PRIMA1, KLHDC4, NOS1, MAPK1IP1L, MRPL45, TRIM38, MAFG, VASH1, VGLL4,
FAAP20, B3GALT2, ZNF468, CNKSR2, DYNC1LI2, LRCH4, IPO9, RRAGB, RPN1, CNPY3, ZNF511, ANKEF1, WWP1, TFB1M, GDAP2, NUP93, MAT2A, TMEM38A, MVB12A, KICS2, TOB1, LOC730098, TMCO6, SGTB, GPANK1,
TBC1D25, HBEGF, NFKBID, PRICKLE2, UVRAG, MACC1, DENND4C, TPM1, ZNF808, MRPL58, MED13

Gene set: XAB2
XPA binding protein 2.  (NCBI Entrez Gene Database, 56949)
